Organism: Homo sapiens
Source: Enrichr library RNAseq Automatic GEO Signatures Human
Set type: genes differentially expressed between conditions of a GEO RNA-seq study

Up-regulated or higher (250):
UBB COX4I1 TSPAN11 RHOC UBC RPL18A GDF15 SELENOW ADAM15 SMIM11 DHCR24 CD63 TRAF4 TMSB4X EIF1AD EPHB2 COPE TRIM28 APLN FKBP8 BBLN MTFP1 NEU1 DPEP1 RPS19
RASSF7 CDK4 TEN1 SMIM3 FLVCR2 CTSA SPARC RPS10 CSRP1 EMC9 ITGB5 OAS1 EPHA2 AKR1A1 EPHB4 PRDX2 COX8A MPG CRIP2 CXCL12 POLR2L DIPK1B NRSN1 PHB1 WDR77
COL4A2 NDUFAF3 MTMR10 OAZ1 HSPA6 INKA2 MARCHF2 ITGA11 HLA-A DVL1 PEDS1-UBE2V1 NRM TXNIP FBLIM1 H4C8 C1QTNF5 ZNRD2 HDAC1 MARCKSL1 MFAP2 GSN RPLP1 BST2 EHD4 EDEM2
TRAPPC6A HERC2P2 S100A16 UBE2L6 CNN1 BTBD6 CAVIN3 IFI27 FLRT2 HSPA1A RPS9 CRTAC1 H1-4 CDKN1A LHX6 THSD1 MDK CELSR1 ADM VPS18 HOMER3 TMEM204 MBOAT7 NXN PTPRU
PSAP IFIT1 SSR4 COL1A2 SURF4 PELO PKIG RPL8 GAPDH AGTRAP ATP6AP1 MAN1C1 UBA7 RGS3 COL4A1 GPX4 SERPINH1 SNRPN CHPF2 ESYT1 AQP5 TEAD4 FGFR1 RPL13 SLC3A2
NENF DNM1P47 GPX1 MTCH1 FOSL2 ETS2 VIPR1 RAB5IF DDIT4 ADAMTS18 NDUFB11 HMGXB3 HTRA1 TXLNA TCN2 PIK3R3 INMT ATP6V0D1 TMEM115 FADS2 PREX1 PLPP3 GDPD5 ALOX5 RP11-468E2.1
RFXANK CPXM1 CTD-3138B18.4 AC125232.1 PLEKHO2 DDOST NNMT SLCO2A1 SHC1 LGALS1 HAPLN3 ENC1 EIF6 NRP2 CADM4 PGAP3 TMEM205 TMEM203 SMIM10L2A MDFI TRMT112 ZNF132 PLEKHO1 PLCG2 SLC25A39
PRKCH CD151 H3P6 HMOX1 GSTP1 TSPAN9 FLNA MMRN2 BCRP3 FTL RPLP2 VASP C1orf122 SLCO2B1 DIPK2A ID3 TSPAN5 AUP1 PBXIP1 SELP DPYSL4 LAP3 MAP2K2 MOGS DDAH2
COLGALT1 PPP4C ENO1 RPP25 H2AC19 GALE HYAL2 ACVRL1 SQSTM1 PPP2R1A M6PR RPL18 NAPA ARPC4 TCF15 RENBP RP11-162P23.2 TRAF7 FADS3 RPS2P5 MAGED2 DYSF TPI1 GNB1L LDB1
NDUFA8 TNFRSF10B PPM1F CCM2L NINJ1 SHC2 STIM1 LAMTOR4 NDUFA11 SNX17 TMSB10 ICAM2 SIRT2 SH3GL1 SMO SESN2 EGFL7 APH1A ATP5MF-PTCD1 CTNNB1 SHMT1 ADAMTS4 IRAK1 IGFBP2 CNOT12

Down-regulated or lower (250):
ABI3BP, AC010970.2, ADGRL4, AKAP12, AKAP9, ANGPT2, ANKRD12, ANKRD17, ANXA5, ARHGAP18, ARL6IP1, ASNSD1, ATRX, ATXN2, BDP1, BLTP1, BNIP3L, BPNT2, BPTF, BROX, CACNA2D1, CCDC68, CCNK, CCSER2, CD44,
CD47, CD55, CD9, CDC42BPA, CDC42EP3, CDCA7L, CEBPZOS, CENPE, CEP290, CITED2, CLNS1A, CSGALNACT2, CSTB, CUL4B, CXCL8, DAB2, DGKH, DHX29, DIAPH2, DIAPH3, DYNAP, DYNLT3, EEA1, EFR3B, EIF3A,
EIF4EBP2, EIF4HP1, EIF5B, ELK4, EMSY, EPB41L2, EPB41L3, ERO1A, ESM1, ETV5, FAM111B, FAM120A, FBXO48, FGD4, FN1, FXYD5, GAB1, GNB4, GOLGA4, HELZ, HHIP, HINT3, HJURP, HMGA2, HMGB3,
HNRNPR, IGF2, IL33R, IQGAP1, ITGA2, ITGBL1, ITPR2, KCNAB1, KIF23, KIF3A, KIFBP, KLF6, KMT2E, KNL1, KPNA3, LMBRD2, LMLN, LRRFIP1, LUC7L3, MAP1B, MAP1LC3B, MAPK1IP1L, MBNL1, MIA3, MKI67,
MMGT1, MSX1, MT-ATP6, MT-ATP8, MT-CO1, MT-CO2, MT-CO3, MT-CYB, MT-ND1, MT-ND2, MT-ND3, MT-ND4, MT-ND4L, MT-ND5, MT-ND6, MT2A, MTARC2, MTATP6P1, MTHFD2P1, MTND2P28, MTRNR2L1, MTRNR2L10, MTRNR2L11, MTRNR2L12, MTRNR2L13,
MTRNR2L3, MTRNR2L4, MTRNR2L6, MTRNR2L7, MTRNR2L8, MYO5A, MYO6, NABP1, NALCN, NBPF14, NDFIP1, NEXN, NFAT5, NHLRC2, NIPBL, NLGN1, NME7, NOMO3, NOTCH2NLA, NRP1, NSRP1, NTN4, NUCLEOLIN, NUDT3, OR2C3,
PABPC1, PABPC4, PALM2AKAP2, PALMD, PARD6B, PCNX2, PGBD4, PGM2L1, PHC3, PI4K2B, PODXL, PPM1N, PPP1R2, PPP4R2, PRP4K, PRRC1, PRRC2C, PTPN12, PTPN18, PTX3, QSER1, R3HDM1, R3HDM2, RAB22A, RAB3B,
RAB7A, RAC1, RAD50, RAI14, RALGPS2, RAPGEF2, RBM25, RBM34, RBM7, RBMS3, RBPJ, RELN, RESF1, RIF1, RNASEH2B, RNF150, RP11-101E5.7, RP11-113I24.1, RP11-12A20.7, RP11-466H18.1, RP11-507K12.1, RPF2, RPL36AL, RPS25, RTN4,
S100A11, SACS, SBDS, SCAF11, SCUBE1, SEC24A, SEC63, SGMS2, SHTN1, SIN3A, SLC25A48, SLC7A2, SMARCA1, SMARCC1, SMC4, SMC6, SOS1, SPOPL, STON1, STRN, SULT1A1, SULT1B1, SYCP3, TAB2, TAB3,
TAF15, TAOK1, TAOK3, TEX101, TJP1, TLK1, TMED7, TOP2A, TPX2, TRAM1, TRIM72, TTC3, TULP3, TUT4, UACA, UBE2V1, UHMK1, USF3, USP34, UXS1, WAC, YLPM1, ZBTB26, ZC3H13, ZSWIM6

Gene set: Hpaecs Bmpr2 Demonstrate Adalox5 GSE133749 1
Study: GSE133749
